# CRCGN017_MCF10A.WT.HP_24H:E15

Organism: Homo sapiens
Source: Harmonizome dataset Carcinogenome Chemical Perturbation Carcinogenicity Signatures
Set type: small molecule perturbation
Association: gene-small molecule perturbation associations by differential expression of gene following small molecule perturbation
Measurement: gene expression by L1000 assay

emodin 5.61 um perturbation at 24 h in MCF10A.WT.HP (Carcinogenome)

Increased expression (35):
TGFB3, PPARG, PTGS2, AGR2, CCP110, OLFML2B, DYRK3, WIF1, TBPL1, ST6GALNAC2, RPL39L, PLS1, CDK19, IARS2, PLIN1, CILP, RASL12, ALDOC, KIT, PCOLCE, STAMBP, LPL, SLC27A3, CHRDL1, HILPDA,
CRISPLD2, FABP4, KIZ, FBXO7, PAAF1, SUSD6, NID2, POLR2M, NEK3, MYL9

Decreased expression (32):
PPP2R5E, RALA, PGAM4, YME1L1, CD81, MSN, WASHC4, MAPKAPK3, SLC7A5, PHKA1, EXOSC4, MTERF3, SYNGR3, KRT34, PFN1, MSMO1, ACAA1, FPGS, ABI1, UBTD1, SGK1, MT2A, VPREB1, KRT33A, MTPAP,
SQSTM1, GOT2, KRTAP1-1, SORBS1, SLC25A32, KCNK2, PITX2
